Gene set: Selinexor _CFPAC-1
Species: Homo sapiens
Database: Harmonizome dataset Tahoe Therapeutics Tahoe 100M Perturbation Atlas
Description: Selinexor perturbation in CFPAC-1 cell line (Tahoe Therapeutics)
Set type: drug perturbation
Association: gene-drug perturbation associations by differential expression of gene following drug perturbation
Measurement: gene expression by RNA-seq

Increased expression (100):
SAMD4A, SLC5A3, APOL1, SMAD3, FNDC3B, AHNAK, APP, APLP2, PCLO, MYH9, CP, PTPN14, RAD51B, SDC4, MAML2, MRPS6, DOCK5, GPRC5A, WWTR1, PLEC, TGM2, XPO1, PKM, AFAP1, MCL1,
IMMP2L, CAMK1D, ANXA4, KIAA1217, ENO1, APOL2, PFKP, NFE2L1, ARRDC3, SPTBN1, EEF1A1, DCBLD2, MYOF, IRAK3, DHRS3, ASPH, VEGFA, ITGB1, HDAC9, TNFAIP2, TNIP1, RNASET2, ZBTB1, EGLN3, GBE1,
TBC1D22A, HIVEP2, STC2, CFB, CMIP, SOD2, CFLAR, C3, AGAP1, IGFBP3, PADI1, SHB, PRELID2, ADAM28, AHNAK2, ATP1B1, GBP2, IFIT2, FLNA, TMEM51, HEXIM1, OGA, IFIT3, SDK1, HLA-E,
DNAJC5, LCN2, ZMYND8, EIF4B, SPTAN1, NABP1, TPM3, MYL6, HUWE1, FUT8, WDR72, NIBAN2, SLCO4A1, N4BP2L2, PLOD2, BBX, TNFRSF10D, IGSF11, GALNT2, ANO6, VMP1, BIRC3, PHF21A, BRD2, RNF150

Decreased expression (100):
- GAPDH (glyceraldehyde-3-phosphate dehydrogenase)
- TMSB10 (thymosin beta 10)
- SPAG9 (sperm associated antigen 9)
- EIF1 (eukaryotic translation initiation factor 1)
- CD55 (CD55 molecule (Cromer blood group))
- TSC22D2 (TSC22 domain family member 2)
- MT1X (metallothionein 1X)
- ACTG1 (actin gamma 1)
- HSPA5 (heat shock protein family A (Hsp70) member 5)
- ANXA2 (annexin A2)
- MT2A (metallothionein 2A)
- DTNA (dystrobrevin alpha)
- RTN4 (reticulon 4)
- NPEPPS (aminopeptidase puromycin sensitive)
- LOC112694756 (uncharaterized LOC112694756)
- F3 (coagulation factor III, tissue factor)
- TJP1 (tight junction protein 1)
- PLAU (plasminogen activator, urokinase)
- GFPT1 (glutamine--fructose-6-phosphate transaminase 1)
- HMGA1 (high mobility group AT-hook 1)
- PTMA (prothymosin alpha)
- HSP90B1 (heat shock protein 90 beta family member 1)
- CD2AP (CD2 associated protein)
- RAB7A (RAB7A, member RAS oncogene family)
- ARIH1 (ariadne RBR E3 ubiquitin protein ligase 1)
- FTL (ferritin light chain)
- STRN3 (striatin 3)
- SEMA3A (semaphorin 3A)
- RAB1A (RAB1A, member RAS oncogene family)
- PRRC2C (proline rich coiled-coil 2C)
- FHIP1A (FHF complex subunit HOOK interacting protein 1A)
- BICC1 (BicC family RNA binding protein 1)
- TRIO (trio Rho guanine nucleotide exchange factor)
- ELL2 (elongation factor for RNA polymerase II 2)
- PTPN12 (protein tyrosine phosphatase non-receptor type 12)
- RCOR1 (REST corepressor 1)
- AKAP13 (A-kinase anchoring protein 13)
- OSMR (oncostatin M receptor)
- SMURF2 (SMAD specific E3 ubiquitin protein ligase 2)
- MAP1B (microtubule associated protein 1B)
- IGF2BP2 (insulin like growth factor 2 mRNA binding protein 2)
- MCU (mitochondrial calcium uniporter)
- COXFA4L3 (cytochrome c oxidase associated subunit FA4L3)
- PABPC1 (poly(A) binding protein cytoplasmic 1)
- LAMB3 (laminin subunit beta 3)
- RAPGEF2 (Rap guanine nucleotide exchange factor 2)
- RPL19 (ribosomal protein L19)
- RBM25 (RNA binding motif protein 25)
- MORF4L2 (mortality factor 4 like 2)
- RPL35A (ribosomal protein L35a)
- PGK1 (phosphoglycerate kinase 1)
- RASA2 (RAS p21 protein activator 2)
- ERO1A (endoplasmic reticulum oxidoreductase 1 alpha)
- AKAP9 (A-kinase anchoring protein 9)
- LOC102724023 (glutamine amidotransferase class 1 domain containing 3B)
- RPLP1 (ribosomal protein lateral stalk subunit P1)
- RRBP1 (ribosome binding protein 1)
- AFF4 (ALF transcription elongation factor 4)
- BLZF1 (basic leucine zipper nuclear factor 1)
- GNB1 (G protein subunit beta 1)
- MAP4K3 (mitogen-activated protein kinase kinase kinase kinase 3)
- RBM39 (RNA binding motif protein 39)
- MCTP1 (multiple C2 and transmembrane domain containing 1)
- RPL11 (ribosomal protein L11)
- NEK7 (NIMA related kinase 7)
- ZFAND3 (zinc finger AN1-type containing 3)
- KLF6 (KLF transcription factor 6)
- RASAL2 (RAS protein activator like 2)
- SEC24A (SEC24 homolog A, COPII component)
- DSG2 (desmoglein 2)
- RPS6 (ribosomal protein S6)
- ARHGAP5 (Rho GTPase activating protein 5)
- KMT2E (lysine methyltransferase 2E (inactive))
- TOP1 (DNA topoisomerase I)
- FOXO3 (forkhead box O3)
- DLG1 (discs large MAGUK scaffold protein 1)
- LAMA4 (laminin subunit alpha 4)
- LRRFIP1 (LRR binding FLII interacting protein 1)
- B2M (beta-2-microglobulin)
- ALCAM (activated leukocyte cell adhesion molecule)
- RB1CC1 (RB1 inducible coiled-coil 1)
- GOLGA4 (golgin A4)
- MINDY2 (MINDY lysine 48 deubiquitinase 2)
- VIM (vimentin)
- ALDH1A3 (aldehyde dehydrogenase 1 family member A3)
- ABL2 (ABL proto-oncogene 2, non-receptor tyrosine kinase)
- DHX15 (DEAH-box helicase 15)
- HLA-B (major histocompatibility complex, class I, B)
- TFG (trafficking from ER to golgi regulator)
- TTC3 (tetratricopeptide repeat domain 3)
- S100A6 (S100 calcium binding protein A6)
- CDC73 (cell division cycle 73)
- RPLP0 (ribosomal protein lateral stalk subunit P0)
- UBE2D3 (ubiquitin conjugating enzyme E2 D3)
- LMO7 (LIM domain 7)
- SP100 (SP100 nuclear body protein)
- RLF (RLF zinc finger)
- MACC1 (MET transcriptional regulator MACC1)
- USP15 (ubiquitin specific peptidase 15)
- PNPLA8 (patatin like domain 8, phospholipase A2)
